Organism: Homo sapiens
Source: Harmonizome dataset LINCS L1000 CMAP Signatures of Differentially Expressed Genes for Small Molecules
Set type: small molecule perturbation
Association: gene-small molecule associations by differential expression of gene following small molecule perturbation
Measurement: gene expression by L1000 assay

Increased expression (49):
- 1060P11.3
- ALOX5 (arachidonate 5-lipoxygenase)
- ARHGEF3 (Rho guanine nucleotide exchange factor 3)
- BTG2 (BTG anti-proliferation factor 2)
- CASP1 (caspase 1)
- CCND2 (cyclin D2)
- CD44 (CD44 molecule (IN blood group))
- CD55 (CD55 molecule (Cromer blood group))
- CD74 (CD74 molecule)
- CDKN1C (cyclin dependent kinase inhibitor 1C)
- CFB (complement factor B)
- CHI3L1 (chitinase 3 like 1)
- CLU (clusterin)
- COLEC12 (collectin subfamily member 12)
- DDX3Y (DEAD-box helicase 3 Y-linked)
- DNM1 (dynamin 1)
- EEF1A2 (eukaryotic translation elongation factor 1 alpha 2)
- FRZB (frizzled related protein)
- GPC3 (glypican 3)
- H1-10 (H1.10 linker histone)
- HLA-DQA1 (major histocompatibility complex, class II, DQ alpha 1)
- HLA-DQB1 (major histocompatibility complex, class II, DQ beta 1)
- JUP (junction plakoglobin)
- KDM5D (lysine demethylase 5D)
- LEF1 (lymphoid enhancer binding factor 1)
- LGALS3 (galectin 3)
- MAB21L2 (mab-21 like 2)
- MAN1A1 (mannosidase alpha class 1A member 1)
- MANSC1 (MANSC domain containing 1)
- MN1 (MN1 proto-oncogene, transcriptional regulator)
- NLGN4X (neuroligin 4 X-linked)
- OGT (O-linked N-acetylglucosamine (GlcNAc) transferase)
- P2RY14 (purinergic receptor P2Y14)
- PAK6 (p21 (RAC1) activated kinase 6)
- PBXIP1 (PBX homeobox interacting protein 1)
- PIK3C2B (phosphatidylinositol-4-phosphate 3-kinase catalytic subunit type 2 beta)
- PRKAR2B (protein kinase cAMP-dependent type II regulatory subunit beta)
- REEP1 (receptor accessory protein 1)
- RELN (reelin)
- SERPINA1 (serpin family A member 1)
- SERPINB9 (serpin family B member 9)
- SLC2A3 (solute carrier family 2 member 3)
- SQOR (sulfide quinone oxidoreductase)
- SYBU (syntabulin)
- TBXA2R (thromboxane A2 receptor)
- TCEA2 (transcription elongation factor A2)
- TPBG (trophoblast glycoprotein)
- WLS (Wnt ligand secretion mediator)
- ZFP36L2 (ZFP36 like 2 zinc finger CCCH-type)

Decreased expression (46):
ACSL3, ALCAM, ANXA6, APOD, BAX, CALD1, CCDC85B, CCN1, CCN2, CDC42BPA, COMP, CSRP1, CTSZ, DCBLD2, DKK1, DUSP4, DUSP6, FABP4, FABP5, FERMT2, FHL1, FN1, GADD45B, IDI1, IGFBP3,
INHBA, ITGB5, LGALS1, LIF, MMP10, MTHFD2, NRIP1, NUP85, PALLD, PHLDA1, PLPP3, PRMT1, RAD23B, SLC16A3, SLC25A4, SPARC, SRSF6, TAGLN, TOP2A, TPM1, TPM2

Set: BRD-K24656285_BL-079_NPC_24.0_h_10.0_um
